# GSE130246 2 V 0 ENZALUTAMIDE HUMAN

Organism: Homo sapiens
Source: Enrichr library RummaGEO DrugPerturbations 2025
Set type: genes differentially expressed after treatment with a drug or compound
Resource: https://rummageo.com/

Up-regulated or higher (739):
ST6GALNAC4, PLEKHH2, ACAN, MYRIP, LGR4, STING1, XRCC4, ISX, LTA4H, VIM, ALDH1A1, UGT2B10, LRP6, SH3RF3, LRIG1, C1GALT1, EIF2A, ATG3, CCDC169-SOHLH2, SMIM30, EGLN1, PTMS, SREBF2, HNRNPD, ADAM7,
TNFRSF19, GRB10, FCF1, LGI2, UGT2B28, ZNF830, EPAS1, SEM1, MAF, INSIG1, PLOD2, TMTC3, NMD3, ICA1, NOP14, RPS6KA5, TAB2, PODXL, GALNT15, ZNF511, ABHD10, TSC22D1, CD55, HNRNPA3, APOF,
METTL9, LDHA, TOMM22, MAP9, DPH5, CHCHD10, ILF2, PTPN4, CLCA2, GXYLT1, SPART, PRKAA2, SLC41A2, LARS1, MMD, PIAS1, MRPL50, TPGS2, PPP2R5C, PTGFR, CAMK1D, STEAP4, SAMD13, ATP1B1, FOXRED2,
CEP57, ANO6, FGFR2, RAP1B, TNFRSF21, MRPL17, DOK6, CLNS1A, IGFBP2, MSMO1, SNRPA1, UBE2N, FIP1L1, CISD1, CPOX, TLN2, PPM1L, CRIM1, HSBP1, SVIL, PPT1, NTAN1, RASSF3, GUCY1A2, TRAK2,
GPRC5B, ATP5MC1, HOOK2, DNAJC22, RBPJ, PLOD1, PAG1, NUAK1, ENTHD1, ROCK1, SOX9, LRRC58, TMEM97, RFK, UGT2B11, HMGB1, DAZAP2, BMP5, DNAJC5, CDK18, ARHGDIB, JPH1, MANF, ENTREP2, DNAJC8,
SIX1, TTPA, SNRPD2, TRIM49D2, EIF1AX, PPID, JAG1, OCEL1, YWHAH, DUSP4, LYPLA1, C4orf46, CDC45, ZDHHC16, DIPK2A, SLC39A10, WNT5A, MIA3, NT5M, SLC7A8, EDA, PKIA, SSX2IP, VASH2, CHPT1,
GAS2L3, IVNS1ABP, NECTIN3, IDS, HBS1L, HRK, SCD5, NPM1, SF3A3, CSNK1E, ZBED4, IMPACT, XAGE1A, FLRT2, CCDC51, RPL23A, FRY, LASP1, EIF3D, GPALPP1, MYC, AGPS, MLLT3, POLR3G, MRPS22,
CCDC25, SLTM, QSOX1, BNIP3L, MAPK6, INTS10, CDON, MARCKS, ROBO1, SLK, TSPAN13, ATP6V1E1, SORL1, SEPTIN3, PRAME, MB21D2, BEND4, HDGFL3, COMMD3-BMI1, NUDT9, ADGRL2, EPB41L2, GNAQ, NTPCR, CUEDC2,
PCDH20, LITAF, DLAT, PDPK1, ACSL1, LRP12, MAP4K5, APPL1, ABCB11, CERS6, COLGALT1, YBX1, FGF5, LBR, RSL24D1, PTTG1, MTMR2, TSPAN12, UGT2B15, CNTNAP2, TXNDC5, CEBPZ, CHORDC1, SERPINB5, KCNMA1,
SNX3, TFB1M, PHF19, CEP290, TM4SF1, NFE2L3, GABRA5, SNRPN, FXR1, GLIPR2, SNX30, PRG2, MBNL1, SLC35F2, MAP2K6, ASB13, AKAP12, NDUFB9, RAP2A, ENDOD1, PPM1H, HSPA4L, VOPP1, ATP5F1C, STRBP,
PEX10, GALNT18, INSIG2, SLC6A6, BAMBI, IL2RB, VRK1, RORB, BTG3, STARD4, MAMLD1, SIX4, TGFBR2, DPYD, SNAPC3, RAPGEF5, GTF2E2, SNX16, NCOA4, ZDHHC9, LIMS1, HES6, FNIP2, TMED2, CDKN3,
PEX26, PLA2G4A, BCHE, ECT2, MEX3A, FAM110C, DLC1, PDCD6IP, EBF4, RBMS1, CDCA7L, SEC11C, NIN, LONRF1, NUCB2, SLC16A14, FOXN3, CDK1, SYCP2, FOLH1, GNAL, APP, PHB2, SCD, CYRIB,
CALU, ST8SIA4, SNX10, PXDN, LOX, PLS1, P2RY1, CAPN5, ALDH1B1, BRI3BP, CKAP4, PKP2, PLXNA2, LAMA4, KARS1, MDH2, FZD9, ELL2, PAX1, H1-0, MFHAS1, ARHGAP22, PCDH11X, TMEM47, CXADR,
PDE4D, CDC14A, STEAP3, ERO1B, SRGAP1, SREBF1, ANKRD28, PSIP1, NDFIP1, F2R, TCEAL1, PPM1K, PTPN21, KRTCAP2, GOT2, FMNL2, NOLC1, ATP11A, ISCA1, OXCT1, NDUFA5, TUSC3, PGRMC1, ELK4, SCGB2A1,
UQCR10, AK4, BRDT, GPD1L, MCTP1, TIMM21, SLC44A4, LPAR3, CBLN2, TLE4, B4GALT6, ENPP1, SLC25A24, SIAH2, MAN1A1, RMP64, TMCC3, EXOC6B, SIRPA, SERBP1, DNAJC1, NPR1, HEBP2, SLC4A7, SYNCRIP,
GLCE, CENPH, MAGEA1, TFPI, EIF5B, TUBA4A, NATD1, ERO1A, PAPPA2, CEP126, NOL10, ABCA3, BLTP3B, TRIM2, ERC2, MAP3K20, XRCC6, KLF4, HNRNPA2B1, SNX7, LRRC40, PEX7, FZD4, TTK, GPC4,
RBM24, RSL1D1, PTPN11, C1QBP, TPD52, STXBP5L, ENHO, ACADSB, MUSK, HNRNPH3, POMGNT2, PCM1, NAMPT, LIFR, ITGA2, GULP1, TOMM34, MYO1B, RHOU, DRAM1, BTN3A3, DDAH1, MAP3K21, ARG2, PIP5K1B,
EEF1B2, EPHA6, STT3B, ST6GALNAC1, HERC5, UBA2, RPS6KA3, NKX3-1, HSPE1, ADD3, SPRY1, NPC1, PKN1, DIAPH2, ARHGAP21, ENO1, THOC7, MFSD6, PCDHB7, AFF3, DAPL1, NAP1L1, EXOC6, LEF1, G3BP2,
ARL3, ACSL3, CHRM3, SH3KBP1, TNFRSF10D, RHOBTB3, FAM217B, STK39, CHKA, DMRTA1, B4GAT1, F2RL1, TMEM64, HMGCS2, MED12, SYDE2, PPM1A, TLE1, TMEM158, GLUL, HMGCS1, CECR2, NT5DC2, PGK1, PAICS,
LPL, EIF2AK1, SQLE, DAPK1, ARL5A, PSME4, PIK3AP1, CADM1, CLASP2, SLC37A3, PFKFB3, ALDH3B2, TRIM49, GOLM1, COX5A, NUDT8, ITGA5, PRKD1, BNIP3, STK24, GAGE1, SLC45A3, MMADHC, RAP2C, PNPT1,
AUTS2, PIGT, CNBD1, SIPA1L1, KANK1, SLC30A3, RUNDC3B, CCDC112, FZD6, TSPAN3, RNASEH2B, ST3GAL1, NAALAD2, PDE9A, PGAM4, KTN1, TSPAN5, NDUFB10, TMX1, ASPH, SPSB4, BMAL1, HMGA1, GNAI1, AHR,
NREP, LYN, APLN, TPM3, TIFA, SEMA3A, NIPSNAP2, CA12, PTMA, LMAN1, HSP90AA1, LPGAT1, IRF2BP2, GXYLT2, CMSS1, HMGN1, CMTM7, ENTPD5, CCDC117, RO60, ANAPC1, CCT5, ARL6IP4, IL5, BRCA2,
LARGE1, TMEM135, FAM162A, L3MBTL3, HOOK1, PERP, PPP1R3D, SEPTIN2, CERK, FBXO38, BHLHE41, TNS2, RUNX1, SOX4, UCHL5, DNPEP, KIF5C, UGT2B17, CHST15, XPR1, HS2ST1, MIPEP, ANKRD29, COASY, PHTF2,
PFKP, ARRB1, CCDC82, MED12L, PCDH7, WNT7B, FNDC3B, CDC123, PPP1R2, CDH26, ELOVL7, CHMP4C, GGH, LEO1, RUVBL1, TOP2B, ALDH18A1, DDX46, RBM15B, SPTSSA, HDGF, IMPA1, ELOVL4, NUS1, BRD7,
TOX3, KDM1A, AHCYL1, FDFT1, MTIF2, FGF12, FARSB, CADPS2, NRXN3, GYG1, CYRIA, RAP2B, CORO2A, TSPAN6, API5, RWDD2B, PDE3B, ITM2C, LRRCC1, ZC3H14, CPSF3, FOXF2, ASRGL1, TUFM, LEPROT,
GNPTAB, PRKCSH, SLC2A13, XPNPEP1, PKM, DYRK2, CA8, PGRMC2, ERP44, FKBP1A, TMEM106C, AKR1B10, TSKU, ALCAM, ZNF385B, BEND7, TBC1D1, BCAP29, RANBP1, CHMP2B, DNHD1, ATP2B1, MYO6, OGFRL1, PTP4A3,
ADCY1, NSRP1, ACSM4, ST13, EIF2S2, ERGIC1, PLCB1, OCIAD2, PLPP2, ING1, PITRM1, RPS6KC1, UGT8, SAMM50, GFM1, NRXN1, RCN1, EXTL2, M6PR, SLC27A2, GPR137B, GLYATL1, PRPS1L1, RND3, NR5A2,
TMEM184B, HERC6, SACS, NOA1, NUDT4, QSER1, IL1RAP, TMEM123, ANP32E, HSPA5, ADAMTSL3, SOCS6, DPY19L1, ETS1, GPAT3, TTC33, MRPS5, ICAM3, PCDHB11, HIPK3, NUSAP1, SPTLC3, SIPA1L2, EIF4E, KITLG,
C17orf58, RPP30, IQGAP2, UAP1, SOAT1, PAGE1, NUP50, KCND2, PES1, SLC38A1, OSBPL8, PPP1CB, TSC22D3, FURIN, ACSL4, ZC2HC1A, CHML, FOXN2, RBIS, FADS2, MXI1, TRAP1, MAML2, NPRL3, MRPL37,
FBF1, SCARB2, MRPS15, ITGA6, CAP1, TRABD, GASK1B, NUCKS1, NIPBL, PYGL, GUCD1, GBE1, SLC25A36, MED14

Down-regulated or lower (409):
ABCC1, ABCC5, ABHD17A, ABHD4, ACAD10, ACTG1, ACTR3, ADAM20, ADCY6, ADGRG6, ADM2, ADRA2A, AIDA, AJM1, AJUBA, AKAP17A, ALDH5A1, AP1G2, APBB3, APPL2, AREG, ARFGAP1, ARHGEF17, ARID3A, ARNT2,
ASB11, ATF5, ATG2B, ATMIN, ATOH8, ATP7A, ATRX, B2M, BLTP1, BMPR2, BORCS8, BRAT1, BRPF3, BTG1, C12orf57, C2CD2L, CAB39L, CADM2, CALD1, CBFA2T2, CCDC120, CCDC85C, CDC42BPB, CDK19, CDK20,
CDYL2, CENPN, CEP170B, CFAP69, CFLAR, CHAC1, CHD3, CHI3L1, CHMP1A, CHPF2, CIITA, CKB, CLBA1, CLMN, CLTC, CNDP2, COL12A1, COL4A5, COL6A1, COLEC11, COQ8B, CPSF7, CREBBP, CRIP2, CTNNBIP1,
CXXC1, DAPK3, DCAF16, DDR1, DEFB132, DHRS2, DHX34, DICER1, DLG5, DLX3, DMAP1, DMPK, DMRTC1B, DMXL1, DNAH8, DPP3, DSC3, DTX3L, DUSP2, E4F1, EEF1A1, EEF1A2, EEIG1, ELOVL1, ELOVL5,
ENGASE, EPHA5, EPHB3, EPM2AIP1, EPN3, ERCC6, ESRP2, EVPL, FA2H, FAF2, FAM111A, FAM111B, FAM120C, FAM135A, FAM219B, FBXL17, FECH, FGFR3, FKBP10, FLNA, FOXD4L5, FRMD8, FRYL, FUS, GATA2,
GBP1, GBP2, GDI1, GGA3, GMPPB, GNA11, GNB4, GOLGA3, GOLGB1, GPER1, GPR149, GPR158, GPT2, GREB1, GRHL2, H2AZ2, HCN4, HDAC4, HELZ2, HEXIM1, HEY1, HLA-DMB, HMGXB3, HPS1, HPS5,
ICA1L, ID1, ID3, IDUA, IFI35, IGFBP3, IL1B, INPP5A, INPPL1, INTS3, IQANK1, IQCE, IQGAP3, JAG2, JAKMIP3, KANK2, KANSL3, KCNAB3, KCNN2, KDM2A, KDM8, KEAP1, KHDC1L, KLHL1, KLHL42,
KLK2, LAMA5, LAMC1, LMNA, LRBA, LRMDA, LRRC14, LTBP4, MAOA, MAPK8IP3, MARK2, MAU2, MED8, METAP2, MFSD11, MID1IP1, MLLT1, MMP12, MMP24OS, MNT, MOK, MPP2, MPV17, MTNAP1, MYL6,
MYSM1, MZF1, NACC2, NBEAL2, NCDN, NCKAP1L, NEDD4L, NEURL4, NFAT5, NISCH, NONO, NOTCH1, NPDC1, NPHP4, NQO1, NRP1, NUP210, NUP98, NXF2, NXPH4, OAS3, OGG1, OVCH2, OXER1, P2RY14,
P4HB, PABPC1L, PALS1, PARP14, PARVA, PATJ, PCBD1, PCF11, PCK2, PDLIM5, PFKL, PHACTR2, PHLDA3, PIEZO1, PIGM, PIGW, PIK3R1, PIK3R3, PITPNA, PKD1, PLAC9, PLEC, PLEKHG3, PLEKHH3, PLGRKT,
PLPPR2, PLXDC2, PLXNB3, PMEPA1, PNKP, PNPLA1, POLE, PPP1R3E, PRPF19, PSME2, PTGES2, PTPRF, PUF60, PURA, RABEP2, RABL2A, RALGDS, RANBP2, RASAL1, RASEF, RASSF7, RBM5, RELT, RGL2, RGS8,
RHBDF1, RHOT2, RLN2, RNASEH1, RNF24, RNF41, RNPEPL1, RSRP1, RXRA, S1PR3, SAFB, SAMD11, SBNO2, SCAMP4, SCMH1, SCN4A, SEC24B, SELENBP1, SEMA3C, SEMA4A, SEPTIN11, SEPTIN9, SESN2, SETD4, SFPQ,
SGSH, SGSM2, SHC2, SHMT2, SIN3B, SLC22A3, SLC22A5, SLC25A22, SLC25A45, SLC27A3, SLC3A2, SLC4A4, SLC5A6, SLC6A9, SLC7A11, SMAD6, SMAD7, SMAD9, SMG5, SNTB2, SOAT1, SPATA20, SPATS2, SPECC1L, SPPL2B,
SRSF1, SRSF6, STARD7, STEAP2, STK40, STOML1, STPG4, SULT1C4, SYNE3, SYNGAP1, SYT4, SYTL1, TADA3, TAF1, TAOK2, TAX1BP3, TBC1D10C, TCAF1, TCF19, TCIRG1, THRB, TIA1, TICRR, TJP1, TLE3,
TMEM80, TMT1B, TNPO2, TNRC18, TOLLIP, TOM1L2, TOP2A, TOR1AIP1, TOR1AIP2, TRAF3, TRIM25, TRIM26, TRIM41, TSNAXIP1, TSPYL4, TTPAL, TUFT1, TWIST1, UAP1L1, UBXN11, UGT1A3, UNC119B, UNKL, UPF1, USP19,
USP22, USP34, UVSSA, VAMP2, VCP, VIPR1, WBP1L, WDR5, WDR6, WHR1, XRCC2, YKT6, ZBTB10, ZBTB16, ZDHHC23, ZFY, ZIK1, ZMYM3, ZNF207, ZNF396, ZNF512B, ZNF528, ZNF598, ZNF623, ZNF677,
ZNF681, ZNF714, ZNF721, ZNF730, ZNF773, ZNF841, ZNF85, ZNF93, ZSCAN30

Study: GSE130246
